Organism: Rattus norvegicus
Source: Enrichr library DrugMatrix
Set type: genes differentially expressed in rat or human cells and tissues after a compound
Resource: https://ntp.niehs.nih.gov/drugmatrix/

Up-regulated or higher (332):
Snn, Rps11, Stard10, Lamtor2, Usp33, Ndufb7, Psma2, Pcbp4, Arf5, Ibsp, Tmem223, Ranbp9, Uqcrh, Mrpl32, Iah1, Nfe2l2, Gsta2, Ubl3, Vps29, Clns1a, Sdf2l1, Sctr, Nat8f3, Dstn, Ube2b,
Txndc15, Npc2, Upb1, Mmp11, Nme4, Acsm2, Polr2g, Uqcc2, Prdx1, Gadd45gip1, Dnaja2, Cxcl12, Tmem128, Dusp11, Fth1, Acaa2, Rps17, Lyz2, Farsb, Tnfsf12, Emc3, Bola1, Mrpl43, G0s2, Rpl35a,
Cltrn, Ppp1ca, Sod1, Dcxr, Gchfr, RGD1561181, Hprt1, Cox7b, Slco1a1, Gamt, Hif1a, Gatm, Wdr11, Ovca2, Inmt, Ppp1cb, Hnrnpk, Sub1, Tagln, Pebp1, S100a4, Immt, Dcn, Pklr, Spp1,
Lrp2, Rps6, Cdk1, Rab11a, Cox14, Nme2, Ttc1, Grhpr, Smndc1, Slc7a12, Ces1c, C1h11orf98, Bri3, Smad5, Rpl10, Zfp746, Churc1, Mrps23, Cops9, Trappc5, Scp2, Pdcd2, Pacc1, Manf, Macroh2a1,
Tarbp2, Mrps35, Skic8, Adi1, Cdc50a, Cryz, Fgf9, Kgd4, Rsl1d1, Fst, Mrpl16, Lrpprc, Ethe1, Thnsl2, Psmb7, Ldhal1, Usp40, Rnf128, Mrps25, Rheb, Ncbp1, RGD1563521, Chpt1, Enpep, Pnrc2,
Ephx2, Shisa5, Psma4, Pxmp2, Csrp1, Aspg, Cbr4, Ephx1, Nptn, Trir, S100a9, Mgst1, Rab5if, Scoc, Slc22a12, Selenow, Hoga1, Cr1l, Acadl, Rpl32, Rpsa, Ldha, Cdh1, Pfdn5, Stmp1,
Zfyve21, Psmd11, Yipf1, Prkar1a, Erlin1, Mpst, Nap1l4, Psmd3, Gpm6a, Atp6v1f, Yipf5, Srsf11, C5h1orf210, Lypla1, Eif3h, Chchd3, Pdcd6ip, Cmpk1, Rps5, Fxyd2, Calml4, Ppp1cc, Khk, Tomm20, LOC690109,
Rdh5, Bbs2, Stt3b, Cstb, Herpud1, Tff3, Nrep, Atp6v0b, Rps10, Cdo1, Psme1, Gnpnat1, Fbp1, Atp5pb, Psma6, Sparc, Ndufs6, Aspa, Cct2, Utp3, C5h1orf174, Selenof, Gclm, Dio1, Cyp4a8,
Hadhb, Timm13, Rnls, Ndufaf3, Aadat, Tceal8, Rps3a, Gbe1, Luc7l2, Mob4, Ppp2ca, Gstp1, Hspa8, Rps8, Mcrip2, Apoa1, Atp5f1d, Eif2s1, Ankrd13c, Rpl6, Cela1, RGD1565889, Ndufs2, Arf4, Rps20,
Ran, Rrp7a, Acyp1, Ube2v2, RGD1565157, Creld2, Lmcd1, Mdh2, Rap1gap, Grpel1, Amacr, Vegfa, Mrps14, Slc22a1, Ppp1r1b, Spp2, Rps7-ps20, Kiaa1191, RGD1564906, C18h18orf32, Nit2, Hacl1, Ciao2a, Acadm, Ugp2,
Tspan12, Dao, Rdh16, Alad, Kdelr1, Ggh, Cib1, Uqcrc2, Tpt1, Folr1, Ndufa5, Cryab, Atp5mc1, Pole4, Mcee, Mrpl53, Uba2, Hnmt, Gsta3, Kdelr2, Rarres2, Hspe1, LOC103690178, Sult1a1, Pcolce,
Zfp36l1, Timm10, Mrps33, Lage3, Rpl39, Ccs, Bsg, Vps51, Naxd, Rnf139, Kcna2, Tmlhe, Dynll1, Tuba1b, UGT1A6, Ndufs7, Mif, Hddc3, Nubp1, Dpp4, Ndufb8, Calm2, Rbis, Decr1, Samm50,
Gprc5c, Plaat3, Baz1b, Btf3, Ei24, Rpl13a, Dph3, Higd2a, Mat2b, Nherf1, Pold4, Fh, Cox5a, Anxa1, Gpx3, Araf, Tyrobp, Mrps7, Mpc1, Umod, Rab29, Mgp, Crym, Eci3, Snrpel1,
Bzw1, Snrpb, Ndufb11, Cmbl, Sar1b, Cox7a2l, Timm21

Down-regulated or lower (268):
Sdhb Ctsl Acy1 Sft2d2 Maf Palm2akap2 Rida Fads1 Dst Fos Stat3 Agxt2 Prelid1 Crat Pabir1 Nedd4 Adora3 Myadm Ehd1 Eif4g2 G6pc1 Plau Nipsnap1 Plpp2 Cdipt
Rab11fip5 Tst Dus1l Ivd Scnm1 Smpd1 Cnot2 Cnppd1 Comt Acads Rnpep Srrm2 Nlgn2 Lamp1 Acaa1b Psat1 Haao Slc17a5 Vps25 Banf1 Cotl1 Pyroxd2 Baat Copz1 Tmem150a
Phb2 Eif5 Tor1aip1 Cd74 Hexa Aldh6a1 Puf60 Gclc Rbm8a Zeb1 Epcam Gk Pxmp4 Rpl23 Wbp2 Trim35 Thada Manba Nsmaf PTHR1 Ca3 Gabarap Rbpms2 Ndufb5 Abhd14b
Nr1h4 RT1-Da Pah Txnip Pnp Tsc22d1 L3hypdh Anp32a Crtap Pccb Psmd2 Rpl10a Popdc2 Cdhr5 Pnrc1 Inhbe Prph Tmem134 Glod5 Rnf10 Furin Hmga2 Zfp469 Erp29 Fahd2a
Ctsh Eef2 Sumf2 Src Klk1b3 Nudt16l1 Mrpl28 Psph Hip1 Plpp3 Adamts1 Ndrg1 Pts Med25 Atp5po Pttg1ip Mrps24 Akr1a1 Ctdsp1 Fbxo7 Atp5f1a Oxa1l Papss1 Mims1 Atp5mc3
Ndufaf8 Lrpap1 Slc6a18 Klf9 Tsku Cbs Abcb10 Emc10 St3gal6 Mesd LOC100912041 Sypl1 Adam15 Dhrs1 Gstt3 Ptgds Odc1 Csde1 Pgk1 Hpcal1 Slc6a8 Calm3 Igfbp5 Uso1 Dpp7
Hrg Tmed10 Coa5 Apoe Sumo3 Slc3a1 Rhcg Cisd1 Tgm2 Camk2n1 Mpp1 Bnip3l Gabpb1 Fbxw5 Acox1 Hao2 Glul Ndufb10 Triobp Pck1 Tacr1 Dnajb6 Xpo7 Pecr Cops4
Rab11fip3 Cx3cl1 Rps15 Osgin1 Kti12 Mag Tprg1l Ctla2a Psmd4 Coprs Apcs Sostdc1 Hadh Chst10 Sert1 H1f0 Pmpca Anpep Mtarc2 Selenop Txn1 Pkig Dram2 Tpcn1 Fam120a
Slc19a1 Grn Mrfap1 Ddc Prkra Vdac2 Mbd3 Tns1 Sptbn1 Tcp1 Trim2 Wdr83os Snw1 Tmpo Vdac3 Galm Ptpro Adss2 Pitpnb Slc38a2 Tubb4b Igsf11 Atp1b1 Plcg1 Eef1b2
Slc37a4 Rin2 Rab17 Aifm1 Mapt Ctbp1 Uap1l1 Mrpl15 Sephs2 C13h1orf115 Msl2 Nit1 Tjp1 Alas2 Slc25a10 Rpl12 Tollip Abhd17c Trim28 Bex3 Sf3b2 Gars1 Dab2ip Glmp C17h6orf62-ps1
Rab6a Prodh2 Cyp2e1 Ip6k1 Ctnnal1 Tmem14c Acss2 Cwc27 Ddx6 Btbd2 Irf2bpl Cxxc5 Tceal9 Slc4a4 Ccdc47 Bkgd Rtl8a Tomm22

Set: Allyl Alcohol-25 mg/kg in Saline-Rat-Kidney-1d
